Organism: Homo sapiens
Source: KnockTF
Method: differential expression after knockdown or knockout of a transcription factor or cofactor; direction is not given

Most changed genes, in the source's order (500):
AREG, PTGS2, PDK4, BMP2, DACH1, ANKRD20A11P, C11orf42, HSD17B2, IL1B, CXCL1, INSC, CDCP2, RIPOR3, GRIA4, MCTP1, IL24, NR4A2, TENT5C, PGM2L1, MMP3, GDNF, LEF1, BMF, EREG, CCBE1,
DLL4, COL4A5, STC1, OTULINL, FBXO31, F2RL1, BUB1, NKX2-5, HMMR, PRDM1, CXCL2, SPAG5, TRPA1, SULF2, COL4A6, CDKN3, TTK, GDF15, FOXQ1, RUNX3, ACP5, KIFC1, ACVR2B, MNS1, ICOSLG,
NHLH2, MMP15, ANLN, PBK, NSG1, LCTL, KCNH6, BLTP3A, SKA1, CKAP2L, PRC1, CCNA2, ADAMTS5, KYNU, RASGRP3, PTPRE, MXRA5, CCNB2, CDCA8, NFIB, PTGER2, DLGAP5, APCDD1, CDCA3, RGS18,
DIO3, NECTIN3, KIF2C, GRM4, OIP5, MME, SLC16A6, INPP5D, NUSAP1, RGS5, FLJ22536, CENPM, VWA5A, KNL1, CDC20, TPX2, CEP55, NCAPG, ERCC6L, LOC644961, NEK2, NDC80, MKI67, BIRC5, RGS17,
SCG2, LURAP1L, PIMREG, FAM43A, NUF2, DTL, AURKB, KCTD4, BIRC3, SACK1D, SYNC, USP44, ASPM, TOP2A, TROAP, KCNJ8, CCDC102B, CDKN2C, ARHGAP28, KCNE4, PCLAF, POLQ, CA12, GTSE1, ENDOD1,
WNT7B, SPC25, APOBEC3B, HEY1, ENPP1, LOC643837, CDH23, FOXM1, RAB27B, PSAT1, BUB1B, CDC25C, SFXN2, TAMALIN, SLIT2, EBF1, DDX10, TBC1D19, INSIG1, GRPR, PAX6, OSGIN1, RCAN2, CXCL5, MAFB,
DEPDC1, GINS2, BARD1, CASP12, CDCA2, RAD51AP1, DIO2, MEST, PRRX2, FICD, PKMYT1, IQGAP3, TNFAIP6, CENPA, KLHL24, EYA4, KCNJ15, TMOD1, ABHD14B, PAPPA, SGO1, SHC2, ABCG1, TNFSF9, PRR11,
CYTL1, RELN, FAM117B, KRT19, EXOC3L2, ADAD2, MELK, ACAD11, FOXL2, TBC1D8, LIM2, SALL4, NR4A3, SLITRK6, TK1, CCM2L, BEX2, IL11, MEDAG, GINS1, DDIAS, SALL1, CENPU, ETS2, ZNF805,
SLC22A4, KRT34, DCP2, NR0B1, PLA2G4A, PRDM16-DT, ASB5, PTGS1, CD86, H3C2, ADRA1B, SAPCD2, CORO1C, MARCKS, OC90, AADAC, ATP2B2, CISD3, FHIP1A, NEU3, PTTG1, MPHOSPH6, RRM2, MCM5, MIR503HG,
SPC24, ACKR4, TYMS, RAD54L, DIAPH3, HOXA5, IL18, TYMSOS, DGKI, CLDN14, POLE2, FAM111B, TRIM33, TEAD4, SIPA1L2, PDIA4, SPRY1, TBXAS1, FNDC3A, LOC400236, SLC7A14, TRIP13, PRIM1, FOSB, CIT,
SLC5A3, LOC338739, WDR76, PARP1, TP53INP1, KCNF1, NEMF, TACC3, CYP1A1, CENPF, UBE2C, CERS1, ZNF836, XIAP, FZD8, CLDN22, RPL39L, LOC100129620, LBX1, ALDH1B1, RAD51, PAX9, PHGDH, RASL11B, GBP1,
FGD2, SLC30A3, ASF1B, CNIH3, IGFBP3, LMNB1, N4BP2L1, HMGN3, CABLES1, ACP4, LYPD3, GIPC3, SLC37A1, PANK1, PSD3, HLA-DQB1, CALB2, TMEM117, LBH, MCM6, SGO2, TYRO3, CDCA5, C6orf120, LOC348840,
POSTN, P2RX7, NLRP10, CCDC177, LOC728276, SELENBP1, PDE1B, KRTAP5-7, SYT14, NPC1, CDC42EP3, SAYSD1, UGT2B10, ANXA10, ESPL1, CNTD1, WDR62, PAG1, DPF3, MAB21L3, EFHC2, OSR1, CLCNKB, STXBP6, ATP6V1C2,
NUTM2F, OSMR, NAV2, PRKAR2B, HLA-DMB, IFIT1, AOX1, IL21R, RRAS2, CIAO2A, CAP2, PCK2, CBARP, EGF, ATP8A1, GAL3ST2, TTC24, VLDLR, ETV5, LINC00469, VASH2, CHORDC1, FBXO32, KMT5A, CBR3,
FGF2, FERMT2, CSRP1, HJURP, DLK1, AURKA, KLHL28, LOC388906, KRTAP3-1, TICRR, ACVRL1, RDH5, GHR, RASAL1, LOC283922, AZGP1, CHRNA6, SMAGP, IL4R, TRAIP, MTO1, SOX8, G0S2, ANKRD10, SEMA4D,
GPRC5C, A4GALT, SLC20A2, SIM1, VRK2, FLJ36777, CHST2, IL17A, PBXIP1, E2F1, RDH16, STAT5A, PDE4C, RNF122, TTC9B, UAP1, GALNT6, PIEZO2, INPP4B, H1-3, CFAP97D1, COL20A1, KRTAP1-5, IRGQ, GNG11,
CPN1, LIMS2, REP15, JMY, GALNT1, PSRC1, RAD54B, KNG1, TESK2, MYOG, FNDC11, VGF, KLK2, MYPN, NPY4R, AXL, CYP2S1, ORM2, TSPAN11, PRICKLE1, CCNG2, EXTL1, NEFL, ALDH1L2, RASSF6,
KCTD16, STX3, ACVR1B, EIF5A2, KRTAP1-3, MAJIN, HMCN1, PTN, TUB, DCAF12L2, TJP2, DNAH2, PTCHD4, SLC25A4, FOXO1, SDS, LOXL4, PDZK1IP1, CDS2, SH3TC2, CMPK2, FAM89A, PRR16, ARHGAP30, AOC3,
PGF, DRD3, IL1R1, PIK3C2B, DTX4, SLC7A1, ADAMTS9, LOC145474, H1-5, HMX2, AUNIP, TRAF5, NR1I3, NRROS, SACK1E, OLR1, TESPA1, GAREM1, ANKRD13A, EAF1, ZYG11A, CMTR2, EXO1, PTHLH, PLAT,
RAPGEF4, UTS2R, H1-1, CRYBG1, FANCA, EZR, TNFRSF21, GLI1, SERF1A, ZNF211, LMO1, CMA1, ZNF107, TMTC2, TEK, LOC84931, MTHFD2, CD300E, LOC100128822, FANCD2, SPRY4, E2F2, OXER1, ACACB, MGLL

Perturbed factor: HOXA1 (DataSet_01_110)
